Organism: Homo sapiens
Source: Enrichr library LINCS L1000 Chem Pert
Set type: genes differentially expressed after treatment with a drug or compound
Resource: https://clue.io/

Up-regulated or higher (183):
ABCA1, ABCG1, ACTG2, ADGRG1, AGTPBP1, AHNAK2, ALG13, AMIGO2, ANKRD10, ANKRD36B, ANXA4, AREG, ARG1, ARHGAP32, ASPN, AZGP1, BCL11A, BIK, BPHL, BPI, CAMK2N1, CAPRIN2, CBLB, CCDC93, CCL18,
CCN2, CCNB1IP1, CD9, CDC25B, CDK19, CDK7, CDKN1A, CHI3L1, CHRDL1, CIRBP, CLC, COBL, COCH, COL10A1, COL11A1, COL6A1, COL9A2, COX7A1, CRABP1, CROCCP2, CSNK2A2, DCN, DKK1, DPP4, DSP,
DUSP6, EIF1, EIF4A1, ENC1, EPB41L4B, F13A1, F2RL1, FGR, FNBP1, FOSB, FOXD1, FST, FXYD2, G0S2, GABBR1, GADD45A, GDF15, GFUS, GLS, GOLGA8A, GOLGA8B, GPR37, H2AC25, HDAC6, HLA-DQA1,
HLA-DQB1, HMGA2, IDS, IFRD1, IGF1R, IGFBP1, IKBKB, IRS1, IRS2, ITGBL1, ITPR3, JAG1, KCNN4, KLHL21, KLK3, KRT23, LETMD1, LGALS3, LIF, LOC100272216, LOC399491, MAFF, MAN1A1, ME3, MFAP5,
MGLL, MIR22HG, MMD, MMP7, MT1X, MYO6, N4BP2L1, N4BP2L2, NCF2, NINL, NOTCH2NLA, NPC1, NPIPA1, NPIPB3, NPTX2, NQO2, NT5E, OGT, OPTN, OSBPL3, PDE4B, PDLIM5, PDXK, PIEZO1, PIK3IP1,
PILRB, PKD1P1, PKIG, PMAIP1, PROM1, PTGER3, PTPRO, RAB29, RGL2, RGS10, RGS17, RPL10, RRAGD, SEMA3C, SERPINE1, SERPINF1, SFRP4, SH3YL1, SLC1A1, SLC35E2B, SLC38A1, SLC4A1, SNHG32, SOD2, SOX4,
SPDEF, SRD5A1, SRSF7, SST, ST18, STEAP1, STK38L, STX1A, SYNJ2, SYNM, TAF1D, TFPI, THBS4, TMPRSS3, TRAK2, TRPS1, TTC3, TUBB2A, TUFT1, TUT7, UBE2B, VAT1, VAV3, VCAN, VNN1,
VSIG4, VTCN1, WASHC4, XIST, ZDHHC11, ZNF266, ZNF277, ZSWIM8

Down-regulated or lower (126):
ABCD3 ADRA2A AKR1B10 AKR1C1 AKR1C2 AKR1C3 ALDH1A1 ALDH3A1 AQP3 ARPC1B ASAH1 ATP1B1 B3GNT1 BNIP3 BST2 CCL19 CCND3 CCNE2 CFH CLU CSE1L CSRP2 CTSC CTSZ CYB5A
DDIT4 DERA DHCR24 DTL EGLN3 EIF4EBP1 EIF4G3 EIF5A ELAVL1 EMC1 ENPP2 EPB41L3 ERAP2 ERH FABP5 FAM162A FEN1 FKBP14 FOLR1 GATM GCLM GINS1 GINS2 GSTM3 GSTP1
GSTT1 HK2 HMGCS1 ICMT IDH1 IFITM2 IGKV1-5 KRT13 LAPTM4B LGALS3BP LIG1 LMNB1 LYZ MCM2 MCM3 MCM5 MCM6 MELK MGST2 MPZL1 MYCBP NASP NAT1 NET1 NFKBIA
NME1 NSF NUCB2 P4HA2 PARP1 PBX1 PCLAF PCNA PDGFD PDIA3 PDIA4 PDIA6 PEX11A PFN2 PGAM1 PGC PGD PGK1 PHGDH PIK3R1 PIR PLAC8 PLOD2 POLE2 PPIC
PRKAR1A PTGDS RGS1 RGS5 SEL1L3 SELENOT SFXN1 SHCBP1 SKP2 SLC16A3 SLPI SORD SPP1 SRI TENT5A TIMELESS TMEM14A TMEM176B TMEM47 TMT1A TMX1 TP53 TYMS WNT5A YWHAE
ZWINT

Gene set: LJP006 HS578T 24H-torin-1-10
